Organism: Homo sapiens
Source: Enrichr library LINCS L1000 Chem Pert
Set type: genes differentially expressed after treatment with a drug or compound
Resource: https://clue.io/

Up-regulated or higher (11):
ARAP2, ARHGAP35, CHD3, CIB2, DSP, ELK4, GAP43, NISCH, RFX5, SNX6, SPATA6

Down-regulated or lower (29):
NRF1, ZSWIM1, ID4, UBE3C, DNTTIP2, KARS1, COPS8, ALOX5AP, ZWILCH, STX1A, FUBP1, AFF1, RTN3, IFNGR1, NSUN6, TAF6, ST8SIA3, ZSCAN5A, HUNK, MTHFD2, ZXDB, HUS1, REEP4, AAK1, IL13RA1,
NPAS2, FAM234B, PPP2R3C, ZWINT

Set: CPC014 HT29 6H-ei-273-10.0
